Gene list: Bestatin_MIA PaCa-2
Species: Homo sapiens
Database: Harmonizome dataset Tahoe Therapeutics Tahoe 100M Perturbation Atlas
Description: Bestatin perturbation in MIA PaCa-2 cell line (Tahoe Therapeutics)
Set type: drug perturbation
Association: gene-drug perturbation associations by differential expression of gene following drug perturbation
Measurement: gene expression by RNA-seq

Increased expression (100):
- ERRFI1 (ERBB receptor feedback inhibitor 1)
- MT2A (metallothionein 2A)
- VIM (vimentin)
- PTMA (prothymosin alpha)
- HSP90AB1 (heat shock protein 90 alpha family class B member 1)
- NPM1 (nucleophosmin 1)
- RAI1 (retinoic acid induced 1)
- PABPC1 (poly(A) binding protein cytoplasmic 1)
- KLF6 (KLF transcription factor 6)
- LDHA (lactate dehydrogenase A)
- RPS4X (ribosomal protein S4 X-linked)
- EZR (ezrin)
- EREG (epiregulin)
- ANXA1 (annexin A1)
- HSP90B1 (heat shock protein 90 beta family member 1)
- RACK1 (receptor for activated C kinase 1)
- SET (SET nuclear proto-oncogene)
- TM4SF1 (transmembrane 4 L six family member 1)
- EIF1 (eukaryotic translation initiation factor 1)
- YWHAG (tyrosine 3-monooxygenase/tryptophan 5-monooxygenase activation protein gamma)
- PRRC2C (proline rich coiled-coil 2C)
- TMSB4X (thymosin beta 4 X-linked)
- YBX1 (Y-box binding protein 1)
- SPAG9 (sperm associated antigen 9)
- HSPA5 (heat shock protein family A (Hsp70) member 5)
- GPRC5A (G protein-coupled receptor class C group 5 member A)
- RPS2 (ribosomal protein S2)
- GARS1 (glycyl-tRNA synthetase 1)
- MORF4L2 (mortality factor 4 like 2)
- CXCL8 (C-X-C motif chemokine ligand 8)
- RPL5 (ribosomal protein L5)
- RPS3 (ribosomal protein S3)
- RPL18 (ribosomal protein L18)
- TOP2A (DNA topoisomerase II alpha)
- NUP58 (nucleoporin 58)
- RPL23 (ribosomal protein L23)
- PLK2 (polo like kinase 2)
- RPL17-C18orf32 (RPL17-C18orf32 readthrough)
- EEF2 (eukaryotic translation elongation factor 2)
- ERO1A (endoplasmic reticulum oxidoreductase 1 alpha)
- YWHAE (tyrosine 3-monooxygenase/tryptophan 5-monooxygenase activation protein epsilon)
- SRGN (serglycin)
- CALR (calreticulin)
- DDIT4 (DNA damage inducible transcript 4)
- APP (amyloid beta precursor protein)
- NAMPT (nicotinamide phosphoribosyltransferase)
- EIF4A1 (eukaryotic translation initiation factor 4A1)
- EIF3A (eukaryotic translation initiation factor 3 subunit A)
- RPS8 (ribosomal protein S8)
- HSPA9 (heat shock protein family A (Hsp70) member 9)
- ANLN (anillin, actin binding protein)
- FLNB (filamin B)
- ARRDC3 (arrestin domain containing 3)
- MKI67 (marker of proliferation Ki-67)
- KRT18 (keratin 18)
- NUCKS1 (nuclear casein kinase and cyclin dependent kinase substrate 1)
- S100A10 (S100 calcium binding protein A10)
- KDM3A (lysine demethylase 3A)
- YWHAQ (tyrosine 3-monooxygenase/tryptophan 5-monooxygenase activation protein theta)
- ARL6IP1 (ARL6 interacting reticulophagy regulator 1)
- RPL12 (ribosomal protein L12)
- CANX (calnexin)
- HMOX1 (heme oxygenase 1)
- HSPA8 (heat shock protein family A (Hsp70) member 8)
- KIF5B (kinesin family member 5B)
- KHDRBS1 (KH RNA binding domain containing, signal transduction associated 1)
- RPS12 (ribosomal protein S12)
- PPP2R2A (protein phosphatase 2 regulatory subunit Balpha)
- DNAJC5 (DnaJ heat shock protein family (Hsp40) member C5)
- HSPD1 (heat shock protein family D (Hsp60) member 1)
- FMNL2 (formin like 2)
- FUS (FUS DNA/RNA binding protein)
- JUN (Jun proto-oncogene, AP-1 transcription factor subunit)
- TMSB10 (thymosin beta 10)
- TXNRD1 (thioredoxin reductase 1)
- TFRC (transferrin receptor)
- SERINC1 (serine incorporator 1)
- PRKDC (protein kinase, DNA-activated, catalytic subunit)
- WSB1 (WD repeat and SOCS box containing 1)
- RSRC2 (arginine and serine rich coiled-coil 2)
- SEPTIN7 (septin 7)
- PODXL (podocalyxin like)
- UBAP2L (ubiquitin associated protein 2 like)
- PTP4A2 (protein tyrosine phosphatase 4A2)
- NACA (nascent polypeptide associated complex subunit alpha)
- EIF4H (eukaryotic translation initiation factor 4H)
- SYNCRIP (synaptotagmin binding cytoplasmic RNA interacting protein)
- BZW1 (basic leucine zipper and W2 domains 1)
- PTPRF (protein tyrosine phosphatase receptor type F)
- MAP1LC3B (microtubule associated protein 1 light chain 3 beta)
- TMED2 (transmembrane p24 trafficking protein 2)
- FNBP1L (formin binding protein 1 like)
- NOP58 (NOP58 ribonucleoprotein)
- ANGPTL4 (angiopoietin like 4)
- RABGEF1 (RAB guanine nucleotide exchange factor 1)
- PRDX1 (peroxiredoxin 1)
- DNAJB1 (DnaJ heat shock protein family (Hsp40) member B1)
- CSDE1 (cold shock domain containing E1)
- EMP1 (epithelial membrane protein 1)
- RPL26 (ribosomal protein L26)

Decreased expression (100):
PSD3 TP63 IMMP2L SEMA3A HLA-B CD44 WARS1 CADM2 ZDHHC14 PHLDA1 TNS3 SERPINA3 GBE1 DST RASSF8 TSC22D1 NFAT5 EGR1 PDE10A HMGA1 STAT1 POTEF RIGI PARP14 TIMP2
DPYD RPL35A SDK1 PTK2 CSMD3 PLSCR1 IL1RAPL1 EXOC4 AGAP1 HLA-A RNF213 WWTR1 P4HB RPL31 SLCO4A1 EIF2AK2 PRRC2B IFI6 ENO2 IFIT3 EFNA5 RAD51B DDX17 PRELID2 DDX60L
TAPBP RPL28 IFIH1 DNER LOC112694756 GNGT1 IFIT2 ZSWIM6 VCL INTS6 CFAP299 TTC3 TGM2 ECE1 DPH6 SP100 EPHA4 SEMA3C RUNX1 CAPRIN2 CMIP COL5A2 EHBP1 RAB27B ASH1L
WDR27 AEBP2 OAS3 N4BP2L2 TAS2R14 NUFIP2 NPAS2 LPP DLG1 HERC4 DENND1A KDM4C ANKRD11 RPS13 ZC3HAV1 HDAC8 PMP22 SOD2 CFDP1 BCAR3 CALD1 PDIA3 PCDH1 HIVEP3 ZFP36L1
